AA-90-AU53_0.01uM
Homo sapiens, Harmonizome dataset NIBR DRUG-seq U2OS MoA Box Gene Expression Profiles

Dose=0.01uM, Sumatriptan, 5-HT1B Agonists;5-HT1D Agonists targeting HTR1B, HTR1D, HTR1F (Novartis, 5358)

Link: https://pubchem.ncbi.nlm.nih.gov/compound/5358
Set type: drug perturbation
Association: gene-drug perturbation associations by differential expression of gene following drug perturbation
Measurement: gene expression by RNA-seq

Increased expression (5):
- PLPPR1 (phospholipid phosphatase related 1)
- GPRIN3 (GPRIN family member 3)
- RHOG (ras homolog family member G)
- PPDPF (pancreatic progenitor cell differentiation and proliferation factor)
- PSMD12 (proteasome 26S subunit, non-ATPase 12)

Decreased expression (1):
MTFMT
